Phenylephrine (hydrochloride)_SHP-77
Homo sapiens, Harmonizome dataset Tahoe Therapeutics Tahoe 100M Perturbation Atlas

Phenylephrine (hydrochloride) perturbation in SHP-77 cell line (Tahoe Therapeutics)

Set type: drug perturbation
Association: gene-drug perturbation associations by differential expression of gene following drug perturbation
Measurement: gene expression by RNA-seq

Increased expression (100):
- TOP2A (DNA topoisomerase II alpha)
- HSP90AB1 (heat shock protein 90 alpha family class B member 1)
- PLOD2 (procollagen-lysine,2-oxoglutarate 5-dioxygenase 2)
- PTMA (prothymosin alpha)
- HNRNPA2B1 (heterogeneous nuclear ribonucleoprotein A2/B1)
- CTNNA1 (catenin alpha 1)
- SINHCAF (SIN3-HDAC complex associated factor)
- PABPC1 (poly(A) binding protein cytoplasmic 1)
- PEG10 (paternally expressed 10)
- ZNF292 (zinc finger protein 292)
- ENO1 (enolase 1)
- REV3L (REV3 like, DNA directed polymerase zeta catalytic subunit)
- PDIA6 (protein disulfide isomerase family A member 6)
- HSPD1 (heat shock protein family D (Hsp60) member 1)
- CENPF (centromere protein F)
- SET (SET nuclear proto-oncogene)
- TOP2B (DNA topoisomerase II beta)
- SSBP2 (single stranded DNA binding protein 2)
- TPM3 (tropomyosin 3)
- UBR5 (ubiquitin protein ligase E3 component n-recognin 5)
- NAMPT (nicotinamide phosphoribosyltransferase)
- GAPDH (glyceraldehyde-3-phosphate dehydrogenase)
- XPO1 (exportin 1)
- YWHAZ (tyrosine 3-monooxygenase/tryptophan 5-monooxygenase activation protein zeta)
- HSP90AA1 (heat shock protein 90 alpha family class A member 1)
- LIFR (LIF receptor subunit alpha)
- PGK1 (phosphoglycerate kinase 1)
- NIPSNAP2 (nipsnap homolog 2)
- ATP2B1 (ATPase plasma membrane Ca2+ transporting 1)
- HNRNPU (heterogeneous nuclear ribonucleoprotein U)
- GBE1 (1,4-alpha-glucan branching enzyme 1)
- KTN1 (kinectin 1)
- TXNIP (thioredoxin interacting protein)
- MBNL2 (muscleblind like splicing regulator 2)
- RTN4 (reticulon 4)
- CPE (carboxypeptidase E)
- P4HA1 (prolyl 4-hydroxylase subunit alpha 1)
- KIF5B (kinesin family member 5B)
- DNAJC5 (DnaJ heat shock protein family (Hsp40) member C5)
- CKAP5 (cytoskeleton associated protein 5)
- ECT2 (epithelial cell transforming 2)
- FAM13A (family with sequence similarity 13 member A)
- PPME1 (protein phosphatase methylesterase 1)
- GOLIM4 (golgi integral membrane protein 4)
- CCNL1 (cyclin L1)
- TSR1 (TSR1 ribosome maturation factor)
- NUF2 (NUF2 component of NDC80 kinetochore complex)
- PTPN12 (protein tyrosine phosphatase non-receptor type 12)
- KMT2E (lysine methyltransferase 2E (inactive))
- FAT1 (FAT atypical cadherin 1)
- PAPOLA (poly(A) polymerase alpha)
- CHGB (chromogranin B)
- PKM (pyruvate kinase M1/2)
- YTHDC1 (YTH N6-methyladenosine RNA binding protein C1)
- BHLHE40 (basic helix-loop-helix family member e40)
- MAP4K5 (mitogen-activated protein kinase kinase kinase kinase 5)
- RPL4 (ribosomal protein L4)
- ADAM9 (ADAM metallopeptidase domain 9)
- USP37 (ubiquitin specific peptidase 37)
- AHR (aryl hydrocarbon receptor)
- HMGB2 (high mobility group box 2)
- NUCKS1 (nuclear casein kinase and cyclin dependent kinase substrate 1)
- MXI1 (MAX interactor 1, dimerization protein)
- NUP58 (nucleoporin 58)
- MARCHF6 (membrane associated ring-CH-type finger 6)
- POLR2B (RNA polymerase II subunit B)
- NCKAP1 (NCK associated protein 1)
- RNF145 (ring finger protein 145)
- ETS2 (ETS proto-oncogene 2, transcription factor)
- GPCPD1 (glycerophosphocholine phosphodiesterase 1)
- PPP2R2A (protein phosphatase 2 regulatory subunit Balpha)
- PCCA (propionyl-CoA carboxylase subunit alpha)
- ADAM17 (ADAM metallopeptidase domain 17)
- ATP1B1 (ATPase Na+/K+ transporting subunit beta 1)
- KDM3A (lysine demethylase 3A)
- ACSL3 (acyl-CoA synthetase long chain family member 3)
- TPD52 (tumor protein D52)
- FOS (Fos proto-oncogene, AP-1 transcription factor subunit)
- RLF (RLF zinc finger)
- TENT5A (terminal nucleotidyltransferase 5A)
- BNIP3L (BCL2 interacting protein 3 like)
- LMNB1 (lamin B1)
- CALM2 (calmodulin 2)
- MATR3 (matrin 3)
- WRN (WRN RecQ like helicase)
- RPRD2 (regulation of nuclear pre-mRNA domain containing 2)
- PPP6R3 (protein phosphatase 6 regulatory subunit 3)
- HMGN2 (high mobility group nucleosomal binding domain 2)
- SUPT16H (SPT16 homolog, facilitates chromatin remodeling subunit)
- DYRK1A (dual specificity tyrosine phosphorylation regulated kinase 1A)
- HNRNPR (heterogeneous nuclear ribonucleoprotein R)
- SF3B1 (splicing factor 3b subunit 1)
- ATP5F1A (ATP synthase F1 subunit alpha)
- TPX2 (TPX2 microtubule nucleation factor)
- KCTD3 (potassium channel tetramerization domain containing 3)
- RSRC2 (arginine and serine rich coiled-coil 2)
- PTP4A1 (protein tyrosine phosphatase 4A1)
- SGIP1 (SH3GL interacting endocytic adaptor 1)
- NPM1 (nucleophosmin 1)
- CCT5 (chaperonin containing TCP1 subunit 5)

Decreased expression (100):
- NALF1 (NALCN channel auxiliary factor 1)
- NRG1 (neuregulin 1)
- NKAIN2 (sodium/potassium transporting ATPase interacting 2)
- RIMS2 (regulating synaptic membrane exocytosis 2)
- SMYD3 (SET and MYND domain containing 3)
- GPC6 (glypican 6)
- IGFBP2 (insulin like growth factor binding protein 2)
- FGF14 (fibroblast growth factor 14)
- GPC5 (glypican 5)
- SNAP25 (synaptosome associated protein 25)
- SNTG1 (syntrophin gamma 1)
- SYT1 (synaptotagmin 1)
- CNKSR3 (CNKSR family member 3)
- KCNB2 (potassium voltage-gated channel subfamily B member 2)
- GRIK1 (glutamate ionotropic receptor kainate type subunit 1)
- KCND2 (potassium voltage-gated channel subfamily D member 2)
- PDE4B (phosphodiesterase 4B)
- GMDS (GDP-mannose 4,6-dehydratase)
- KIF26B (kinesin family member 26B)
- NBEA (neurobeachin)
- TOX (thymocyte selection associated high mobility group box)
- ADGRL2 (adhesion G protein-coupled receptor L2)
- STXBP5 (syntaxin binding protein 5)
- TSHZ2 (teashirt zinc finger homeobox 2)
- IGFBP5 (insulin like growth factor binding protein 5)
- ACTG1 (actin gamma 1)
- MAP1B (microtubule associated protein 1B)
- AP1S3 (adaptor related protein complex 1 subunit sigma 3)
- MYCBP2 (MYC binding protein 2)
- KCTD8 (potassium channel tetramerization domain containing 8)
- ASIC2 (acid sensing ion channel subunit 2)
- EPHA6 (EPH receptor A6)
- TXNRD1 (thioredoxin reductase 1)
- ZBTB20 (zinc finger and BTB domain containing 20)
- ADARB2 (adenosine deaminase RNA specific B2 (inactive))
- RAD51B (RAD51 paralog B)
- RALYL (RALY RNA binding protein like)
- ZNF804A (zinc finger protein 804A)
- COL22A1 (collagen type XXII alpha 1 chain)
- PTCHD4 (patched domain containing 4)
- CACNA2D1 (calcium voltage-gated channel auxiliary subunit alpha2delta 1)
- STAT1 (signal transducer and activator of transcription 1)
- ZFHX3 (zinc finger homeobox 3)
- RPS21 (ribosomal protein S21)
- RNF213 (ring finger protein 213)
- SCFD2 (sec1 family domain containing 2)
- IFI6 (interferon alpha inducible protein 6)
- MT2A (metallothionein 2A)
- NCKAP5 (NCK associated protein 5)
- EFNA5 (ephrin A5)
- WWOX (WW domain containing oxidoreductase)
- SIPA1L3 (signal induced proliferation associated 1 like 3)
- CACNA1D (calcium voltage-gated channel subunit alpha1 D)
- EIF2AK2 (eukaryotic translation initiation factor 2 alpha kinase 2)
- PELI2 (pellino E3 ubiquitin protein ligase family member 2)
- ST18 (ST18 C2H2C-type zinc finger transcription factor)
- RIGI (RNA sensor RIG-I)
- ISG15 (ISG15 ubiquitin like modifier)
- KCNH7 (potassium voltage-gated channel subfamily H member 7)
- CNTNAP5 (contactin associated protein family member 5)
- FNDC3A (fibronectin type III domain containing 3A)
- GDAP1 (ganglioside induced differentiation associated protein 1)
- GNL3L (G protein nucleolar 3 like)
- ZC3H12B (zinc finger CCCH-type containing 12B)
- PLCB1 (phospholipase C beta 1)
- PACS1 (phosphofurin acidic cluster sorting protein 1)
- PARP14 (poly(ADP-ribose) polymerase family member 14)
- TENM1 (teneurin transmembrane protein 1)
- KCNJ6 (potassium inwardly rectifying channel subfamily J member 6)
- TRAPPC9 (trafficking protein particle complex subunit 9)
- ARB2A (ARB2 cotranscriptional regulator A)
- SDK1 (sidekick cell adhesion molecule 1)
- KLHL29 (kelch like family member 29)
- GNG4 (G protein subunit gamma 4)
- EXT1 (exostosin glycosyltransferase 1)
- ADGRL3 (adhesion G protein-coupled receptor L3)
- ZFAND3 (zinc finger AN1-type containing 3)
- MX2 (MX dynamin like GTPase 2)
- ADAR (adenosine deaminase RNA specific)
- RORA (RAR related orphan receptor A)
- MDGA2 (MAM domain containing glycosylphosphatidylinositol anchor 2)
- NPAS3 (neuronal PAS domain protein 3)
- IMMP2L (inner mitochondrial membrane peptidase subunit 2)
- NOVA1 (NOVA alternative splicing regulator 1)
- PEX5L (peroxisomal biogenesis factor 5 like)
- PITPNC1 (phosphatidylinositol transfer protein cytoplasmic 1)
- AUTS2 (activator of transcription and developmental regulator AUTS2)
- PLSCR1 (phospholipid scramblase 1)
- PCSK2 (proprotein convertase subtilisin/kexin type 2)
- RPS8 (ribosomal protein S8)
- ROBO1 (roundabout guidance receptor 1)
- HM13 (histocompatibility minor 13)
- CACNA1A (calcium voltage-gated channel subunit alpha1 A)
- PDE4D (phosphodiesterase 4D)
- GNGT1 (G protein subunit gamma transducin 1)
- GNB1 (G protein subunit beta 1)
- IGF1R (insulin like growth factor 1 receptor)
- ZSWIM5 (zinc finger SWIM-type containing 5)
- DOCK5 (dedicator of cytokinesis 5)
- SP100 (SP100 nuclear body protein)
